Gene list: CPC006 PC3 6H-chaetocin-0.08
Species: Homo sapiens
Database: Enrichr library LINCS L1000 Chem Pert
Set type: genes differentially expressed after treatment with a drug or compound
Resource: https://clue.io/

Up-regulated or higher (59):
HHLA1 GLO1 BABAM2 EHMT1 FASTKD5 RNF34 SF1 CLEC16A ELK4 NALF2 CA4 CTBS AZGP1P1 GPATCH8 BAX DERA WSB2 GORASP2 GPC1 CADM4 RSU1 CCL5 CEP97 CDC45 CASKIN2
INVS CHRD AP1M2 ASGR2 GRTP1 LAP3 DDX28 CD81 GPER1 EP300 IDUA PTK2B EN1 DSP DUSP22 ALDH6A1 ARL2BP WASHC3 AASS KLHL21 DKC1 CLN3 ANKRD12 AP3D1 NOSIP
BOP1 GADD45A NHLRC2 DDX10 PLIN3 POLD4 CHD3 PDLIM4 QKI

Down-regulated or lower (79):
ABCE1 ALDH7A1 ALG6 AMACR ARHGAP35 ARHGEF4 ATF1 AURKA BHLHE40 BLMH C3 CAV1 CD24 CD27 CDKN2D CGA CHM COIL CRX CSGALNACT2 CSNK2A1 CSPG4 CTTN CXCR5 CYP2C9
DSN1 ERG28 FAM120A FBLN2 FXYD7 GRIN1 GULP1 HADHA HBS1L HNRNPH3 HS6ST1 HTR3A ID4 IFT122 IGFBP1 IMPG1 INF2 ING1 ITGA4 KCNA2 KIAA0509 KRT16 KRT31 LEPR LPCAT4
MAPKAPK2 MCOLN1 MOG MTERF3 MVB12B NNT NPAS2 NRCAM P2RY13 PLCB3 PLEKHH3 PPFIBP2 PPIL2 PREPL PYCR3 RABEPK RADX SLC22A17 SMNDC1 STAMBP SYTL2 TBC1D13 TCF12 TCF7L2 TGFBR2
TLCD3A TRPV6 XIST ZNF148
